Cultured 2-3Mos 20-22Mos Ilc2 GSE129992 1
Mus musculus, Enrichr library RNAseq Automatic GEO Signatures Mouse

Study: GSE129992
Set type: genes differentially expressed between conditions of a GEO RNA-seq study

Up-regulated or higher (250):
Cldnd1 Msc Calca Zdhhc15 Chn2 Trgc2 Acadm Cep85 Ywhab Map2k3 Hebp2 Mmp25 Tfg Igtp Scn7a Prnp Timd2 Itm2a Hamp Rai14 Uaca Zfp105 Ipo4 Adk Ndufs1
Cald1 Ell2 Sf3b3 Jak1 Actr3b Ankrd27 Atp12a Nts Csf2rb Rnf128 Tg Miga1 Ubxn4 Hacd3 Satb1 Fryl Ephx2 Ddx24 Kcnn4 Tmsb15l Ptger3 Hspa4 Pth Slc39a6 Xdh
Cpe Zfp40 Rnf17 Lig1 Zfp335 Elf3 Map3k3 Frmd5 Gfm1 Ktn1 Impg1 Erbb3 Sf3b2 RP24-560O24.2 Gm43064 Ablim1 Chd9 H2ac18 Zcchc18 Osbpl3 Csn1s2b Cpox AC149090.1 Ppp1cc Ak1
Btk Atad3a Ankrd6 Gata3 Ccn3 Fhip1b Npy Anxa11 Ppfibp2 Dkk3 Aco2 Ptdss1 Klrg1 Dact3 Lgmn Atxn10 Fam53b Pja1 Gstt4 Peg10 Gsn Smarcd3 Uba2 Pde3b Pierce1
Adsl Rnase4 Insyn1 Stxbp6 Adgre1 Smyd5 Ano3 Emid1 Tent5a E2f8 2810047C21Rik1 Slc35d1 Foxp1 Ttc39c Nostrin Il1rl1 Eif3l Ogfr Sypl1 Stk4 Tmsb15b1 Adcy7 Cad Ccng1 Wars1
Cxadr Atp1a1 Tmem86a Irgm1 Gm1123 Adcy5 Kmt2e Dhx40 Gle1 Ldhb Akr1c12 Ccdc50 Ggcx Spns3 Rbfox1 Gstm1 Mvp Fst Camk2b Akap1 Ide Mbnl1 Hsp90ab1 Ncor1 CR936839.1
Gm15280 Tnfsf8 Gatad2a Fam107b Il1r2 Ube2e2 Wfdc5 Plcb1 Dpp3 Mllt3 Smo Ago2 Man1a Pax6 Phlda3 Pitrm1 Sncg F8 Hspa8 Sf3a3 Dlk1 Tmem176a Psmd1 Sla Podnl1
Ccnd2 F930015N05Rik Tmem273 Rapgef1 Avil Pdzk1ip1 Cct5 AIM1 Snrpn Nt5e Iigp1 Fbn2 Ddt Selenom Ppp1ccb Dnah7a Bmerb1 Opn3 Sec24c Ccl24 Ssrp1 Srrm2 Larp1 Pdcd6ip Setd4
Smarcc2 Trgc4 Col12a1 Nabp1 Csn2 Me3 Ephx1 H2bc4 Map3k7 Slco3a1 Ptar1 Tmsb15b2 Tbc1d9b Insl5 Slc6a6 Ebi3 Tax1bp1 Ifng Wfdc12 Nr3c1 Pcdhgc5 Kctd14 Phlda1 Akr1c13 Rec8
Ccr8 Cnksr3 Tgtp2 Penk Hic1 Shisa3 Celf2 Parm1 Glud1 Gm28438 Plpbp Gabra4 Vrk1 Syne4 Suox Ern1 Mpped2 Tktl1 Sdc2 Spock2 Tgfbr3 Gap43 Dcn Ar Dennd5a

Down-regulated or lower (250):
Lgals1, Bnip3, Gadd45g, Cd74, Clic1, Mt1, Eno1, Hsd17b1, Tpt1, Rps9, Rpl34, Tarm1, Gm7536, Gzma, Rpl36, Oaz1, Cstdc4, Serf2, Ndrg2, Rps15, Rpl9, Birc5, S100a4, Tmem45a, Ifitm1,
Banf1, HIST1H2AP, Rbx1, Fam162a, Vsig2, S100a6, Fezf1, S100a10, Rps16, Dnph1, Swi5, Mt2, Tmem256, Snrpf, Rps13, Uqcrq, Snrpd3, Cox5b, Clybl, Atf4, Isg20, Slc16a3, Krtcap2, Micos10, Batf3,
Eid1, Tmsb10b, Ost4, Rgcc, H2-Eb1, Sod2, Fas, Card19, Tnfrsf18, Ndufa7, Eif4ebp1, Egln3, Rpl37, Atp5mc2, Gm42674, Rps12-ps3, Ifitm3, Crip1, Syce2, Rpl41, Tmsb10, Ppia, H2-DMb1, Gpr183, Hint1,
Cxcl3, Bnip3l, Anxa2, Pgm2, Ptges, H3f3a, Ube2c, Tpi1, Gapdh, Ly6a, Glipr2, Hsbp1l1, H1f4, Rbm6, Atp5mj, Csta2, Cfap144, Selenof, Rpl38, Fut7, Mrpl23-ps1, Rnf130, Spg21, H2-Aa, Gm4149,
Sec61b, Rufy4, Emilin2, Cyb5a, Rpl13a, Rps27rt, Jund, Ube2s, Tomm6, Hemk1, Csf2, Cox6a1, Gm12481, Rps10, Fabp4, Coxfa4l3, Dnajc15, Galk1, Lsm5, Atp5mc3, Id1, Jchain, Sec61g, Cd300a, Tmem258,
Pdk1, Tmprss3, Cenpa, Rpl39, Cox7a2, a, Gm10177, Sdf2l1, Nrg1, Tnip3, Ndufb2, Rps14, Zbtb32, Mif, Ssr2, Ramp1, Cmtm7, Sfn, Cox5a, Ndufc1, Gm10076, Cd2, Rpl18, Fth1, Ldha,
Rps29, Cox6c, Ifi27l2a, Gmfg, Rpl27a, Rps3, Fdps, Higd1a, Grhpr, H2-DMb2, Egln1, Il24, H2-Ab1, Ap3s1, Hilpda, Mrpl52, Dad1, Bex3, Selenoh, Lgals3, Procr, Mpc2, Rps27, Rpl13, Fabp5,
Dbi, Atp5mf, Slc11a1, Fau, Rpl35a, Tmem37, Psmb2, Rplp1, H4c4, Lcn2, Lsm4, Pgk1, Rps19, Ier3ip1, Plac8, Gm9790, Prdx5, Gm10123, Ppib, Ppdpf, Rplp2, Uqcr11, H1f0, Prelid1, Rpl32,
Lilrb4a, Bsg, Pgam1, Cstb, Prelid2, Cdkn2d, Ndufv3, Bcl2l15, Ppt1, Hsd17b10, Gem, Fos, Lyz2, Txn1, Sod1, Tspo, Dnajc19, Sem1, Elob, Ido1, Mrps24, Napsa, Rpl18a, Rps2, Cox8a,
Igfbp4, Cfl1, Gm9843, Ndufs6, Rps20, Fxyd5, Rps23, Tnfrsf4, Rpl37a, Trim15, Rabac1, 1500009L16Rik, Gcat, Cdk1, Atp6v1g1, Amz2, Pafah1b3, Ero1a, Rps18, Fkbp2, Cks1b, Rpl27-ps3, Aldoa, Nkg7, Tmem97
